Gene list: Azathioprine-160 mg/kg in Corn Oil-Rat-Liver-3d
Species: Rattus norvegicus
Database: Enrichr library DrugMatrix
Set type: genes differentially expressed in rat or human cells and tissues after a compound
Resource: https://ntp.niehs.nih.gov/drugmatrix/

Up-regulated or higher (252):
Pdlim1, Gstt3, Mgat3, Nptxr, Rdh10, Cltc, Ddx27, Arl8b, Uxt, Selenof, Pgap6, Pecr, Cpq, Comtd1, Pmvk, Pdia5, Tmem256, Rpl18, Rps8, Ndufb5, Abi1, Sephs2, Smim14, Kdm5b, Bola1,
Arf4, Timm10, Fth1, Ddc, Atp5mc3, Selenop, Washc3, Slc4a4, Esd, Ywhah, Tmem14c, Btg2, Ddx6, Uox, Acaa2, Pfdn1, Pold4, Hp, Ifngr1, Ece1, Vrk3, Rab5if, Zfand6, Ctsh, Pck1,
Cxcl9, Vdac3, Tmt1a, Pnrc1, Uba2, UGT1A6, Pmpca, Timm23, Txn1, Pcbp1, Zfp354a, Gda, Pacsin2, Aldh3a2, Slc25a33, Pfkfb1, Timm8a1, Shmt2, Fkbp11, Slc25a21, Egfr, Decr1, Gstm1, Fabp7, Cyp17a1,
Slc38a4, Serpina3n, Retreg1, Fbxo9, Parp14, Psma6, Pxmp4, Slc38a2, Spp2, Ndufa5, Nlgn2, Ifrd1, Ugdh, Stat3, Gdi2, Herpud1, C5l1, Rab29, Mrps5, Adora3, Tmub1, Cela1, Pfdn5, Serpina7, Pbld1,
Yipf1, Zfp189, A2m, Ccs, Cstb, Chst10, Atp1b1, Ephx1, Txndc12, Itih4, Cdh17, Itih3, Serpina10, Grpel1, Use1, Hacl1, Dram2, Cyb5a, Cdo1, Akr7a3, Cyp1a2, Xpo1, Ghr, Mfsd2a, Sds,
Plau, Selenoi, LOC679725, Cyp2c22, Hspe1, Apoa1, Fam98a, Cmbl, C17h6orf62-ps1, Cd14, Gk, Tm4sf4, Txnip, Cisd1, Ivns1abp, Tat, Lcn2, Adhfe1, Slc3a2, Upb1, Pabir1, Nedd8, Scn4a, Cyp3a18, Sult1a1,
Vmp1, Minpp1, Auh, Cxxc5, Nrbp2, Psmc1, Itpa, Churc1, Rbis, Orm1, Rps20, Kgd4, Mgmt, Banf1, Cpt1a, Hprt1, Ctsl, Glyatl2, Gc, Rdh16, Klf9, Sar1b, Diaph1, C5h1orf50, Bkgd,
Haao, Lman1, Aifm1, Chordc1, Pgcka1, Alb, Armcx3, Rnls, Klf6, Smad5, C4bpa, Sert1, Nipsnap1, Mmp2, Tuba1b, Gsta2, Glod5, Ninj1, Perp, Gbe1, Slc22a1, Gldc, HSD3B, Fahd2a, Asic3,
Serpini2, Katnbl1, Sec22b, Adora1, Rhoc, Emc3, Ubl3, Ube2b, Tbca, Gnmt, Mrps16, Ttn, Osbpl9, Pah, Cyp2c11, Cr1l, Psma4, Tln2, Babam2, Lage3, Popdc2, Mrpl16, Cyp51, Hadh, Tmem176a,
Lurap1l, Tacr1, Ghdc, Cxcl1, Cp, Hmga2, Tmem205, Mrpl53, Havcr1, Snw1, Hmox1, Araf, G3bp2, Cdc42, Cyp2c6, Mrpl41, Timm21, Ppcs, Vps51, Ugt2b15, Dnajb9, Nupr1, Mat1a, Vps29, Vps35l,
Cops9, Acadvl

Down-regulated or lower (348):
Mvd, C3, Swi5, Dio1, Arf5, Tsku, Rarres2, Prdx1, Rps19, Rps3a, Ahcy, Reep6, Hspa8, Trim28, Khk, Sod1, LOC100910973, Gnpnat1, Ang, Sult2a1, Dnase1l3, Sec11a, Oaf, Ctss, Phlda3,
Fcna, Fbp1, Rnaset2, Slc22a7, Akr1d1, Serpind1, Cycs, Prodh2, Hnrnpm, Stard10, Ddhd1, Vtn, Tfam, Fdft1, Npc2, Nit2, Ca3, Slc10a1, Oas1k, Rtcb, Map2k5, Tmed10, Acads, Serpina11, Wfdc2,
Rnf5, Lamtor1, Srd5a1, Rpl10a, Cd74, C1qa, Pts, Akap4, Selenbp1, Slpi, Serpina3c, Nrep, Rpsa, Gchfr, Rbp1, Samm50, Adi1, Cpb2, Mtarc2, Psmc4, Apoc1, Pgam1, Apcs, Ndufb10, Kynu,
Csrp1, Acly, Gucy1b2, Eef2, Helz2, Tle5, Klkb1, Tpsb2, Rpl23, Ces1c, Grhpr, Osgin1, Rps15, Psma1, Btbd2, Tmed9, Prkd3, Adtrp, Cmpk1, Urah, Rpl12, Phb2, Pdia3, Azgp1, Shfl,
Hsd17b2, Pgap2, Tpt1, Pklr, Acadm, Dmgdh, Gjb1, Slc27a2, Ehhadh, Clu, Hao2, Rpl39, Slco2b1, Isca2, Sdf4, Nr1h3, Acox1, S100a4, Sdhd, Enpep, Papss2, Amacr, Psmb3, Apoe, Fah,
Ntmt1, Gsap, Atp5mc2, Psme1, Pgk1, Vkorc1, Dhtkd1, Cyp4f6, Prlr, Pdia4, Gamt, Gsta3, Psmd5, Tpcn1, Plbd2, Rack1, Plk2, Wbp2, Cavin3, Apoa2, Oxa1l, Pon1, Unc93b1, Dpys, Sigmar1,
Myh9, Echdc1, G6pc1, Cox7b, Thnsl2, Rnf139, Pemt, Dynlt3, Abcc6, Cyp2e1, Plac8, Serpina3m, Acsl1, Lsr, Serping1, Cyp3a23-3a1, Irf7, Echs1, Mtarc1, Fgb, Rps17, LOC120101643, Dstn, Psmc2, Ibsp,
Arap1, Smpd1, Nipsnap3a, Proc, Hadhb, Jun, Acta2, Cebpa, Hdac1, Rida, Akr1a1, RT1-Da, Golga7, Aox1, Serp1, Hrg, Ier2, P4hb, Carhsp1, Copz1, Tram1, Hal, Psmd2, Lhpp, Prph,
Sft2d2, Pccb, Gstp1, Unc5a, Tnfrsf9, Abhd14b, Rexo2, C10h5orf15, Mrpl30, Ebp, Cpn1, Cdip1, Gckr, Ltbp4, Tst, Fads1, Id3, Tubb4b, Crb3, Rps11, Adam10, Sat2, Crat, Comt, Msmo1,
Tmem53, Immt, Stac3, C1qb, Stmn1, Pttg1ip, Etfb, Spcs3, Cxcl12, Iah1, Dhrs3, Rbks, Fabp1, Acss2, Eef1b2, Bsg, Mrfap1, Cth, F5, Ndufb8, Abcb11, Nsdhl, Icam2, Os9, Rpl32,
Atp5mc1, Pxmp2, Psma5, Cfi, Glul, Lipc, Prdx2, Acad8, Pigr, Agxt2, Stat2, RGD1565157, Cbs, Sc5d, Abcb6, Plaat3, Ctdsp1, Znrf1, Nsmaf, Lcat, Rpl6, Dgat2, Fetub, Dek, Pgrmc1,
Nudt4, Igfbp3, Avpr1a, Sparc, Zfp36l1, LOC685548, Mst1, Cyp2a2, Srsf11, Apoa5, Pitpnb, Npm1, Psmg1, Fbxw5, As3mt, Rps6, Anapc11, Dctpp1, Ldha, Reln, Mrps7, Atp5pb, Sumo3, Rpl10, Jkamp,
Mif, G0s2, Csad, Sult1e1, Agpat2, Amfr, Sdcbp, Alad, Hsd17b6, Plg, Tmed2, Ccl6, Mtch2, Snrnp25, C9, Tyrobp, Tsc22d1, Rpl29, C1qc, Cox5a, Slc22a18, Fmo5, CES5, Acadl, Akr1c14,
Hmgn1, Jpt2, RGD1561181, Stmp1, Ndufb11, Srsf5, Mlycd, Otc, Alas2, Sgta, Baat, Aif1, Eci3, Erp29, Ube2l6, Acsl4, Mpnd, Slc39a8, Ccdc80, SULT1C1, Cyp2f4, Canx, Cope
